YRDC
Homo sapiens, Harmonizome dataset CM4AI KOLF21J CRISPRi Gene Perturbation Atlas

yrdC N(6)-threonylcarbamoyltransferase domain containing.  (NCBI Entrez Gene Database, 79693)

Set type: gene perturbation
Association: gene-gene perturbation associations by differential expression of gene A following perturbation of gene B
Measurement: gene expression by RNA-seq

Increased expression (204):
C4orf54, MMP12, IFIT1B, RNF17, IGFBP7, SFTPB, RTP3, DDX43, HLA-DQA1, APOH, RHOXF2, ALDH3A1, STAB1, GOLGA8J, HCRTR1, LY6L, ATP5MGL, MCHR1, HTD2, SERPINB2, CCL5, CYP2E1, NEU4, HBZ, LONRF3,
UGT1A9, TTLL2, GFI1, DIRAS2, GABRA6, UMOD, OR2J3, B3GNT8, MYO1G, DCST1, MNX1, MRGPRX3, PRG2, CD33, FXYD2, DSPP, SPDEF, GPT, PRSS21, FGF7, ALDH8A1, LHX6, NMUR2, OIT3, C21orf140,
CPLX3, CLEC2A, OR52A5, SLC12A3, EXOC3L4, CCR3, LTK, ARL14EPL, WASL-DT, OR52E4, TSPAN1, XKR3, TRIM31, LMNTD1, CAPN9, AVPR1A, CFAP157, H2BC3, GLYATL1B, MINDY4B, SLC9A4, SLC45A2, GDF10, NPPC, CHRNG,
ZNF503, GOT1L1, NAPSA, SLC6A18, FAM90A26, FAM187B, TMPRSS11F, TPBGL, GPR3, CD300E, ACTRT1, RAB44, OAS1, CATSPER3, CACNA1S, ZNF593OS, EPHA10, APOC2, F2RL2, HOXD1, CAMK2B, KLF2, SH2D1A, CDHR5, CDH22,
DEFB135, CYP1A1, MAB21L2, BTNL2, GP2, HAMP, CLIC3, HOXA7, VAV1, POU2AF1, FSHR, PRR35, SIRPG, TEX12, ITGB2, SIGLEC11, CDH17, PCDHA13, KLK11, C8orf89, SIAH3, COL17A1, TEKT2, IL19, C2CD4B,
BRD1, IL17REL, CALML6, POU3F2, VTCN1, PXT1, CHRM1, CLCA1, GRAPL, LRRC31, IFITM10, RP1, OR51I2, UNC5B, CHRDL2, POPDC2, MKRN3, TRPM8, TOPAZ1, PLSCR5, KCNK3, MYADML2, CCL27, ESPNL, KRT3,
PCDHAC1, WNT2, PRSS54, ADAM18, TIGIT, KLHL35, GPR183, BDP1, OPRM1, SPDYE2B, FKBP6, CEP85, ODC1, CRTAC1, TCEAL5, VASP, GSTM2, SLC25A27, OR2A14, RYR2, LAMA5, MMAB, FAM171A2, TTC13, SIRT1,
AGT, SGPP2, RPL38, THAP6, SRBD1, NEFH, BTK, PHACTR2, TRIM46, ZNF528, ACOT13, RASSF3, APOLTP, AMBP, ZNF513, SNUPN, TSSK3, RAB3GAP2, NOP53, FAHD2A, AEN, CCND2, RAB3IP, MRPS18B, AP1S1,
IFI27, IRGQ, BOD1L1, LETM1

Decreased expression (80):
CIROZ IRF4 CCDC159 SPMAP2L GGACT EGFL6 TRPC5OS KCNMB1 RPL19 RCSD1 NR1I2 CCR6 RUFY4 PSORS1C1 PLK5 OR6B1 NFE2 CHRNA10 GLT6D1 MR1 CST1 TMEM269 PRH2 NTN5 TAFA3
ABCB1 LOC122539214 GATA5 SMTNL1 PLIN4 GUK1 KIAA1614 BDH2 TRMO MMAA DCPS RPS18 TAFA5 EIF2B2 YWHAB RPL29 ZNF581 SLC46A1 MAPK7 GRK6 ZNF557 P2RX3 GSG1 EPOR NSA2
CNTD1 IFT70B INHA TMEM236 BAIAP3 NKAP CYTH1 SERTAD4 TMEM243 LPAR4 LCA5L ATG3 JMJD8 KXD1 DNAAF2 CFD PSD3 ZNF138 CECR2 ITSN1 EDNRB RAB3A GLG1 ICE1 CTDP1
ADPRHL1 RCOR2 CFAP20 DHX57 GINS2
